LJP005 A549 24H-CGP-60474-0.37
Homo sapiens, Enrichr library LINCS L1000 Chem Pert

Set type: genes differentially expressed after treatment with a drug or compound
Resource: https://clue.io/

Up-regulated or higher (171):
ABAT, ACKR3, ACOT7, ACTA2, ACTG2, ADD3, ADH1B, AIF1, ALDH1A3, ALDH5A1, ANO1, AOC1, APOBEC3G, AQP1, AQP9, ASPN, ATF3, ATP5MF, B3GALNT1, BAG2, BCHE, BHLHE40, C1orf54, C3, CCL5,
CCL8, CCN1, CCN2, CFI, CLEC2B, COG5, COL11A1, COL1A2, COL6A3, CPVL, CSRP2, CTSK, CTSS, CTTN, CXCL10, CXCL8, CXCR4, CYP2E1, CYP2J2, DENND2D, DKK3, DNASE2, DNPH1, E2F2, ECM2,
EFEMP1, EGR1, EGR2, EGR3, EIF2S3, EIF5A, ENPEP, EPCAM, F3, F8, FABP4, FBLN5, FBXO11, FCGR1BP, FGFR3, FGL2, FILIP1L, FMO2, FOLR1, FOS, FOSB, FOSL1, FYB1, GADD45B, GALNT12,
GLUL, GM2A, GNS, GPM6A, GPR183, GPX3, HBEGF, HEG1, HLA-DQA1, HLA-DQB1, HMGN5, IFI6, IFIT1, IFITM1, IGFBP7, IGLL1, IL13RA2, IL1A, IL1B, IL6, INHBA, ISG15, ITFG1, ITGA4, ITM2A,
ITPR1, KMO, KYNU, LAMP2, LDB2, LGALS3BP, LOX, LRRC17, LY96, MAFF, MAN2B2, MCUR1, MME, MMP10, MOK, MS4A4A, MSX1, MT1E, MT1F, MXRA7, MYH11, MYLK, NDUFA1, NMU, NNT,
NQO2, NR4A1, NR4A2, NR4A3, PAM, PHACTR1, PLAT, PLAU, PLTP, PROS1, PRSS21, PSPH, PTHLH, RAMP1, RBP1, RCAN1, SCD, SCPEP1, SERPINA3, SERPINA5, SERPINE1, SERPINF1, SFRP4, SLC39A6, SMYD2,
SMYD3, SNX10, SOD2, SPARCL1, SPCS1, SSR3, STAP2, STC1, THBS2, THBS4, TIMP3, TIPARP, TMBIM6, TMEM176B, TMEM47, TMOD1, TMSB15A, TNFAIP3, TSPAN31, TSPAN7, VNN1

Down-regulated or lower (82):
ADGRG2 AKR1B10 AMD1 AQP3 ARHGEF12 ATMIN ATP1B1 AURKA AUTS2 BLMH BRCA1 CA12 CASP7 CCNA2 CCNB2 CD24 CEACAM6 CLPX CREBBP CTBP2 CXCL14 DDIT4 DKK1 DNAJB1 EAPP
EIF5A ERBB2 FBL GJA1 GLOD4 GOSR1 GRB10 H1-0 H2AX HMGCS1 HOPX HPGD HSPA8 IGFBP4 IL1R2 IPO7 KEAP1 LTF MALL MED1 MELK MRPS2 MYO1E NAV2 NOP56
NUP62 PACSIN2 PAPSS2 PCNA PDE4D PEG10 PLK1 POLE2 PPFIBP2 PSMD11 RAB14 RAB4A RASA1 RIN2 RNF111 RRS1 S100P SFN SLC38A1 SLC7A11 SMAD1 SUV39H1 TACC2 TBL1X TEFM
THUMPD1 TLE1 TMPO TSKU UGDH WSB1 ZFP36L1
